Organism: Homo sapiens
Source: BioGRID ORCS
Library: Brunello (human) (CRISPRn, knockout, Cas9)
Format: Pool, positive selection
Genes scored: 19025
Analysis: MaGeCK
Hit criterion: Score.3 (FDR) < 0.05
Study: Patil A (2019), PMID 31300418

Hits (3):
- CRBN (cereblon): MaGeCK Score 2.36e-13
- UBE2G1 (ubiquitin conjugating enzyme E2 G1): MaGeCK Score 6.59e-11
- CUL4B (cullin 4B): MaGeCK Score 3.78e-10

Screen: Increased drug resistance in BC-3, Pomalidomide 1.0 µM
Phenotypic readout: cell proliferation|The authors performed positive selection screens to identify Cereblon modulating agent (CM) effectors, genes whose inactivation confers resistance to LEN, POM, or CC-122 in PEL cells.
Cells: BC-3 (Primary Effusion Lymphoma Cell Line)
Setup: Drug Exposure, 9 Days, Pomalidomide 1.0 µM
Phenotype: response to chemicals
